# Bisphenol A 6623 human GSE17624 sample 2659

Organism: Homo sapiens
Source: Enrichr library Drug Perturbations from GEO
Set type: genes differentially expressed after treatment with a drug or compound
Resource: http://www.ncbi.nlm.nih.gov/geo/

Up-regulated or higher (375):
EEF1B2, TAF1D, LAPTM4A, EPRS1, ODC1, TRMT11, SRP72, SRP54, GFPT1, MALAT1, ERP29, FOXD1, CNBP, GCLM, CLIC4, TNPO1, BOD1, ATP6V1F, ARFIP2, HLA-B, MANF, ESRP1, SETP4, MAP1LC3B, MTHFD2,
HMGA1, DDIT4, UPP1, NDEL1, FTH1, MTPN, MAGEA2B, RTRAF, SAT2, KIAA1191, SERP1, LONP1, SAT1, SEPHS2, ARG2, PPIB, TOP1, SPP1, SRP19, GDF15, CSNK1A1, IDI1, CYP1A1, LCN2, TCEA1,
HSPA5, IER2, SRP9, CANX, CLDN1, UBE2S, NCKAP1, KDELR2, TXNRD1, SNHG8, LOC100129361, IRS2, RABGGTB, TRIB3, SNHG32, DUSP11, FDFT1, FGFBP1, BET1, PLS1, ATG101, RBCK1, DUSP6, PDCD10, PIM3,
SELENOK, TMSB4X, ISCU, CCDC59, YME1L1, FASN, ACADVL, SPCS2P4, EPCAM, TES, ATF3, DDX21, CCNA1, XBP1, GLRX2, SLC7A5, GNL2, RPS8, TFPI2, DNAJC3, STRAP, TARS1, CYP1B1, MARS1, RSL24D1,
JUND, HSPA13, TKT, S100A14, TMBIM6, S100A16, GCH1, NBPF14, SPINT2, PHGDH, YIF1A, EIF2B2, DNAJB9, UGDH, ACLY, EIF3CL, NBPF11, P4HB, PJA2, NFE2L1, TRMT112, GCLC, GNL3, VEGFA, FERMT2,
SHMT2, SLC1A5, FTL, MMADHC, KIF5B, PCK2, OSTC, TFRC, CD55, BLVRB, GAS5, SCD, YPEL5, CRY1, TMEM263, TMED9, CYSTM1, MSMO1, SELENOS, IER3, INHBE, SSR1, ERFE, CCNI, KCMF1,
FDPS, RND3, MTO1, INSIG1, GOLGA4, ID1, PTRH2, ETV5, ACBD3, TALDO1, SRXN1, XPOT, FHL2, SQSTM1, EIF2S2, RTN4, TAX1BP1, RPS14P3, KRT10, MAP2K1, ID3, CHAC1, ARCN1, RCN1, SDCBP,
TXNDC5, ZNF410, PEA15, ZFAS1, OCIAD2, PSMD14, UAP1, PDIA6, CEBPG, HYOU1, MSTO1, SNRPB, SF3B1, HACD2, ANP32B, PSAP, CLDN7, ASNS, RARS1, SUCO, EIF4EBP1, SPIRE1, SARS1, DNAJA3, ZC3H15,
UBC, YWHAG, ERRFI1, CDK7, MAPK6, PDIA4, BRD2, NUS1, JTB, ANXA7, LCP1, DDIT3, MLEC, TAF9, PRRC1, RAB6C, IARS1, ARF4, SMIM26, EIF3D, USP1, YARS1, RPF2, DHCR7, IDH1,
LGALS3, KLF5, HSPA9, PFDN2, LYSET, TMED10, EIF1, RUMY4, CHCHD10, CHMP5, WBP2, G0S2, EPS8, CDKN1A, SLC3A2, TGIF1, JMY, CYP51A1, STK24, BEX2, SLC35B1, EIF4H, DNAJB11, FTH1P5, RNF144B,
TVP23B, ENOPH1, SRPRA, SFN, ALAS1, NIBAN1, NARS1, ADAM17, DUSP5, ZNF165, MTIF2, SEC23A, ESCO1, NOL7, NDRG1, EXOSC8, SEC61B, HLA-A, ARHGAP29, SSR2, SLC7A11, TMEM123, CEBPD, RAB10, EEF1E1,
WASF2, SMG1P5, RPP40, NFIL3, DNMT3B, SLC38A2, UFM1, GOT1, CALU, COX7A2L, SDC4, ANXA3, MTFR1, SEC13, CCNB1IP1, SRPRB, CCNH, AARS1, RPL22L1, SIAH2, C12orf57, SLPI, PLAU, PDLIM1, CCN2,
GNAI3, CCN1, MORF4L2, DPM1, TMEM41B, EMG1, ANXA1, RFC4, PCGF1, PRNP, AIDA, TNFRSF10B, ATF4, TMED7, UBE2H, EIF3M, TOMM20, PPP1R15B, GADD45A, TIPARP, ABHD3, EPB41L4A-AS1, PEG10, IFRD1, CXCL3,
CHGA, MAL2, COPB1, PPP1R15A, PYCR1, AKR1C1, HSP90B1, SDF2L1, CLGN, NQO1, MORF4L1, NUPR1, DNTTIP2, GORASP2, ETFA, SNHG1, MKNK2, NEU1, GHITM, BTG1, RAB5A, TSPAN13, HERPUD1, WARS1, CBX4,
PMAIP1, ARL1, SEL1L, GARS1, RSRC2, CALR, GOLGA5, PSAT1, PRDX5, SLC20A1, CEBPB, ME1, ADGRG1, EIF3E, CDR2, HES6, SLC25A33, VDAC2, EIF5, DESI2, GOLT1B, MT2A, HLA-C, TPD52L1, FLOT1

Down-regulated or lower (225):
ACTB, ACTG1, ACTN4, ALDOA, ANLN, ANXA2, ANXA4, AP2M1, APEX1, ARL4C, ARL6IP1, ARPC1A, ASF1B, ASS1, ATP1B1, ATP5MC1, ATP5MC3, ATP5MF, ATP5MG, ATP5MJ, ATP5MK, ATP5PD, BANF1, BEX3, BRI3BP,
CALM1, CALM2, CAPNS1, CAV1, CCDC146, CCND1, CDH6, CDK2AP1, CENPW, CERS2, CERT1, CFL1, CHTF8, COA3, COX6A1, COX6B1, COX6C, COX7A2, COX7B, COX7C, COX8A, CRIP2, CUTA, CXXC5, CYB5R3,
DAG1, DANCR, DBI, DCAF6, DDX5, DHCR24, DNAJA1, DNALI1, DYNLL1, ECHS1, EFNB2, EMX2, ENO1, EPHX1, FAT1, FAU, FOXJ1, FSTL1, GAPDH, GJA1, GPI, GTF2IP1, H2AC19, H2BC12, H3-3B,
H3P6, HDAC1, HMGB1, HMGN2, HMGN3, HNRNPA3, HOXB7, HSPA8, HSPB1, IFITM2, IFITM3, IGFBP3, JUP, KHDRBS1, KRT8, LAMA5, LDHA, LGALS1, LOC100505650, LOC728825, MAL, MAP3K1, MARCKSL1, MCM2, MCM3,
MEIS1, MEOX1, MGST2, MICOS10, MIF, MRPL51, MSX1, MT-ATP6, MT-CO1, MT-CO2, MT-CO3, MT-ND2, MT-ND3, MT-ND4, MTCH1, MYH10, MYH9, MYL6, MYO5C, NDUFA1, NDUFA13, NDUFB2, NDUFB3, NDUFB4, NDUFB9,
NDUFS5, NDUFS6, NEDD8, NELL2, NONO, NPTN, NUAK1, OST4, PARK7, PAX8, PCLAF, PCNA, PET100, PFN1, PGAM1, PHB2, PKM, PLK2, PLXNB2, PODXL, POLR2L, PPIA, PPL, PRDX1, PRIMA1,
PTDSS1, PTPRO, PTTG1, QARS, RAB34, RAN, RBX1, RPL13A, RPL13AP6, RPL23A, RPL24, RPL29, RPL32, RPL35, RPL41, RPL7A, RPL8, RPLP0, RPS15, RPS17, RPS18, RPS2, RPS26, RPSA, RRM2,
S100A10, S100A2, S100A4, SACK1D, SLC34A2, SLIRP, SNRNP25, SNRPD2, SNRPD3, SNRPF, SNRPG, SOX4, SRSF2, SRSF3, SRSF6, STRA13, STX18, SUMO2, TACSTD2, TGFBR2, TIMM8B, TMEM14A, TMSB10, TNNC1, TPI1,
TPM1, TRMT5, TSPAN1, TUBA1A, TUBA1B, TUBA1C, TUBA4A, TUBB, TUBB3, TUBB4B, TUBB6, TYMS, UBA52, UBB, UBL5, UCP2, UFC1, UQCR10, UQCRH, UQCRQ, VCL, VDAC3, WLS, ZIC2, ZWINT

Study: GSE17624
